MCF7 CUDC-907 1ΜM 24H
Homo sapiens, Enrichr library Sciplex Drug Perturbation Signatures 2025

Set type: genes differentially expressed after treatment with a drug or compound
Resource: https://jaspar.elixir.no/

Up-regulated or higher (499):
RBMS2, CD36, COBLL1, APOD, TSPAN5, PAPSS2, NABP1, NAALADL2, PRKG1, SPRED2, PARP9, ECH1, CD81, NFAT5, ACSBG1, ACSF2, FHIT, B4GALT5, ITGAV, KPNA7, RORA, SEMA3C, SLC17A5, USP53, HSH2D,
RAP1GAP2, ZNF292, METAP2, DOCK3, TTC6, LRBA, CALD1, MYADM, PCED1B, VCL, RHOBTB3, NFIA, SGPP1, PTGR1, ATP9A, EXOC6B, SLC16A10, BMERB1, REL, LURAP1L, ADGRG6, PPM1E, APBB2, GRAMD1A, SLC25A12,
ZNF217, NOCT, RUNX1, RPL3L, PACS1, PRTG, KRT19, MARCKS, TGFBR2, BBS9, AMIGO2, SGMS1, TSPAN14, LAMC1, AKT3, NEDD9, ZFP36L1, BMP7, HECW2, CPE, NCOA3, SAMD12, KLHL5, GAB2, APMAP,
SLC6A14, CPLANE1, DAAM1, ANXA1, BCAR3, RDX, LOC102724023, STRN, CEP112, CDC42BPA, SCD5, TRERF1, CD24, GTF2IRD1, BCAM, DTNA, ATP2B4, ITGA6, MAML2, TRIM37, MAP3K2, CTSB, POMT2, RNF24, TNFSF10,
TM7SF2, MAP1B, IKZF2, PDCD4, CMTM6, PLEKHF2, TBL1XR1, MPP7, HS6ST2, MORF4L2, ZSWIM6, BRWD3, CLIP2, SUPT3H, SH3PXD2B, PLS1, ARL15, EFR3A, THRB, AUTS2, UBR1, NRG3, SLC4A8, CALM1, UACA,
PTPN12, PERP, SLC38A1, SLC39A10, HMGCLL1, ANKRD28, HIF1A, B4GALT1, RAB31, MARCHF1, MAST4, PADI3, HMCN1, ERBB4, KIF13B, PLEKHA6, SALL4, UGCG, TRAK1, ZNF281, EPB41L4A, FN1, NCAM2, PLEKHH2, SEMA5A,
TRIM56, SYT1, ELOVL7, FTH1, SGSM1, DENND2C, SLC11A2, PRDX1, GIPC1, APOLD1, KYNU, CDYL2, KRT80, SKIL, AOPEP, ROCK2, USP25, MYO1B, ENPP1, ZFP36L2, DSG2, PTPRJ, H3-3B, SACK1A, ERRFI1,
SMAD5, SLC25A25, ZMYND8, DHRS2, SYT12, RIGI, SEMA6B, CTTNBP2NL, GRB14, RBM47, ITGB1, ANK3, DSCAM, PROC, ABCA12, FMNL2, UBE2H, IL1RAPL2, AMN1, CTNNA3, ZBTB20, APLP2, PSME4, PRKCSH, RPS6KA5,
PARD3, RIMS2, ABCG1, TP63, IER3, SOX4, RPL35A, MAN1A1, CAPN2, RAPGEF2, GPR173, MTA3, PTPN13, ITPR2, MAPK10, SELENOP, SHROOM3, PLEKHM3, BCAS4, SFTPA2, TNIK, SH3KBP1, PRICKLE2, CKAP4, TRAFD1,
CLU, SH3PXD2A, RASAL2, STOX2, SBF2, NEBL, INSR, AQP3, SELENBP1, FILIP1L, SNAP29, MGLL, MACC1, RPL18, SHTN1, CRIM1, SACK1B, KIAA1217, FGD4, GNGT1, AFAP1, ZNF518A, UBL3, ATXN1, CAMK1D,
ARRB1, CPEB4, SERPINE1, RIPOR3, PCDHB16, BLVRB, TENM1, BBX, FERMT2, SLC23A1, ADAMTS6, UBE2E2, CSRP1, ACOXL, CAPN8, HIP1, TNFRSF11B, DCLK1, GLRA3, STAT4, PHF21A, CRY1, LIMCH1, TEX14, ESPN,
NCOA7, KIF5C, WSB1, MYO10, LGALS3, EFNA5, TSC22D2, BCAS3, TIMP3, ACSL3, TMSB10, ITGA3, RAB29, NMNAT2, BICD1, ELL2, WWC3, PLOD2, MAP3K20, ROBO2, TACSTD2, TMEM150C, LNX1, ZNF704, CD2AP,
FBXL2, LPP, BST2, OVOL2, PSD3, ARID5B, MAML3, B2M, PHTF2, TANC2, DNAJC1, SAMD9, KAT2B, CDH15, ADGRV1, MLLT3, SLC22A23, IGF2R, STK24, ACTN4, SAMD4A, CLIP1, DNM1L, MYH14, SYTL2,
SLC16A7, RBMS1, DST, DNAJC15, KLF12, SPINT1, ROBO1, PKN1, TFPI, CCNYL1, GRHL2, PTPRD, NHS, GPRC5A, DNAJC22, UTRN, JAZF1, THEM4, SLC9A1, PLD3, DBI, NBEA, CPNE4, OSGIN2, VAV3,
COL4A5, AKAP6, TMEM135, TGFB2, GNS, ATF7IP, PKD1L2, USP32, PYGB, ANKS1B, CACNB4, TOR1AIP2, ERC2, IER2, TCF7L2, PICALM, TXNRD1, IGSF3, ABLIM1, IGF2BP2, NCEH1, CLDN4, FBXO16, PTMS, NQO1,
PPP1R21, SPPL2A, ARHGAP12, SFMBT2, ACTG1, AAK1, CCSER1, AFF4, ID3, POLI, CITED4, IFI6, TUBA1A, SMIM14, BZW2, ASCC3, JUN, SQSTM1, MAN1A2, RNF13, NR4A3, TUFT1, REEP5, SREBF1, COL4A6,
KANK1, LIPH, TUT7, CYP24A1, GRIK5, CRACD, MAP3K5, MRC2, AKR1C2, TPD52, CERS6, ARHGAP32, HIVEP3, KCNMA1, TTC28, DKK1, OGFR, CERS4, MAL2, AFF1, SPTSSB, MAPK8, GDPD1, GALNT15, STAT1,
DPEP2, DRAM1, EGLN3, BCAS1, AKAP13, PMP22, SCPEP1, SPTBN1, ARHGAP5, KIAA0319, FUT8, SDC4, ITCH, TOP6BL, TRIM2, TPM4, ISG15, ZFAND3, USP9X, S100A10, CD109, RAPH1, MTUS1, ADCY5, UBL4A,
LYPD6B, RAB3B, S100A11, STK39, ENAH, STK38, NAV1, FOXP1, CPA6, RERE, THADA, MARK4, LTBP4, LIMA1, CLMN, MARCHF10, COL26A1, FGF12, SYDE2, KRT10, TACC1, HERC4, PALLD, ILRUN, DIAPH2,
IRF2BPL, EPHA6, PAWR, CHST11, CHPF, SLC4A7, ABLIM2, SEMA4B, KLF3, ZFHX3, MEGF9, KDM5B, BSG, VMP1, CRYBG1, MPP2, KMT2C, PHLDB2, FGF13, EPB41L5, SLC26A5, PLCXD3, PTPRK, CTNND2

Down-regulated or lower (500):
ABCC5, ABHD2, ABL1, ABR, ACACA, ACIN1, ADAMTS19, ADCY1, ADNP, ADRM1, AGAP1, AGO2, AGO3, AKAP9, ALMS1, ANAPC5, ANKRD17, ANKRD26, ANKS1A, ANLN, ANP32B, APPBP2, APRT, ARFGEF2, ARID1B,
ARID2, ARID4B, ARIH1, ARSG, ASAP2, ASH1L, ATAD2, ATG7, ATOSA, ATP6AP1, ATXN7L1, AVL9, BAZ1A, BAZ1B, BAZ2A, BCAS2, BCL2, BDP1, BIRC6, BLTP2, BMPR1A, BPTF, BRCA1, BRI3BP, BRIP1,
BTBD9, CA12, CACNG4, CALR, CAMKMT, CANX, CBX5, CCDC170, CCND1, CCNY, CD151, CD63, CDC27, CDC42BPB, CDK5RAP2, CELF1, CELSR1, CELSR2, CENPP, CEP128, CHD6, CHLSN, CKAP5, CLTC, CMIP,
CMSS1, CNOT10, COG5, COX6C, COX8A, CPSF6, CREBBP, CRTC1, CSDE1, CSE1L, CTCF, CTSD, CTTN, CUX1, CXXC5, CYB561, CYRIB, DCDC2, DCPH1, DDX56, DDX6, DENND1A, DGCR2, DGKH, DHDDS,
DHTKD1, DIAPH1, DIDO1, DIP2A, DLG1, DNAJC2, DOCK1, DRC8, DTNB, ECE1, EEF1B2, EEF1D, EHBP1, EHMT1, EIF3B, EIF4G1, EIF4G3, ELAPOR1, ELOF1, ELP2, EMCN, EMP2, ENO1, ENOSF1, ENSA,
ENTREP1, EPRS1, EPS15L1, ERBIN, ESR1, EVL, EXOC4, EZH2, FAF1, FAM168A, FANCA, FANCD2, FANCI, FAU, FBXL17, FBXW7, FCHSD2, FDPS, FLNB, FNBP1, FNBP4, FOXK1, FOXK2, FTSJ3, FZR1,
GABPB1, GABPB2, GAPDH, GATA3, GATAD2B, GFRA1, GLG1, GLYR1, GNA12, GNA14, GNAQ, GNAS, GOLGA2, GOLGA4, GPHN, GRB2, GREB1, GSE1, GTF2I, GTF2IRD2B, HACD3, HDGF, HDLBP, HEATR6, HECTD1,
HELZ, HERC1, HIPK1, HMGB1, HNRNPA2B1, HNRNPC, HNRNPF, HNRNPR, HNRNPU, HNRNPUL1, HP1BP3, HS3ST3A1, HS6ST3, HSP90AA1, HSP90AB1, HSP90B1, HSPB1, HSPH1, HUWE1, IGFBP5, INTS2, IQANK1, ITGB4, ITPRID2, JARID2,
JMJD1C, KAT6B, KDELR2, KDM2A, KDM2B, KMT2A, KPNB1, KRT18, LARGE1, LARP1, LDLR, LDLRAD4, LLGL2, LMBR1, LMX1B, LNPEP, LOC112694756, LONRF2, LPCAT1, LRIF1, LRIG1, LRPPRC, LRRC58, LY6E, MACF1,
MACROD1, MALRD1, MAN2A1, MAP4K3, MAPKAP1, MARCHF6, MBOAT7, MBTD1, MBTPS1, MCCC2, MCM3AP, MCM4, MED13, METTL2A, MIS18BP1, MKI67, MLPH, MMS22L, MROH1, MRPL13, MSH2, MSI2, MTCL2, MTDH, MTHFD1L,
MYL6, MYO5C, MYOF, NAA50, NAP1L4, NCAPG2, NCOR1, NDUFAF6, NDUFS1, NFATC2IP, NHERF1, NINL, NOP58, NPAS3, NPM1, NR2F2, NRIP1, NRP1, NSD1, NSD2, NSMCE2, NT5C3A, NUCKS1, NUDC, NUP210,
NUP214, ODF2, OGA, OGT, OLA1, OXR1, P4HB, PA2G4, PABPC1, PAN3, PARD6B, PARN, PBX3, PCNT, PCNX1, PDIA6, PDS5A, PDS5B, PFN1, PGR, PHC3, PHIP, PIEZO1, PIK3R1, PIP4K2A,
PITPNA, PITPNC1, PKN2, PLXDC2, PMEPA1, POLR1A, POM121C, PPDPF, PPFIA1, PPIB, PPM1D, PPM1G, PPP1R13B, PPP2R5C, PPP3CA, PPP4R3A, PPP4R3B, PRKAR2A, PRKCE, PRKDC, PRKRIP1, PRPF3, PRPF6, PRR11, PRR14L,
PRRC2C, PSMA4, PSMD5, PSMD6, PTGES2, PTGES3, PTK2, PTMA, PTPN1, PTPRA, PTPRE, PTPRG, PUM2, PUS7, QKI, R3HDM1, R3HDM2, RAB11FIP3, RABEP1, RAD21, RAD51B, RANBP17, RAPGEF1, RBM23, RBM39,
RBM4, RC3H2, RCOR1, RERG, RFWD3, RGS3, RGS6, RMND1, RMND5B, RNF115, RNF216, RNGTT, RPL10A, RPL12, RPL13A, RPL14, RPL15, RPL23A, RPL30, RPL34, RPL37, RPL37A, RPL5, RPL7A, RPL8,
RPLP0, RPLP1, RPN2, RPRD2, RPS11, RPS17, RPS18, RPS2, RPS21, RPS29, RPS6KB1, RPS7, RPS8, RPSA, RPTOR, RSF1, RSL1D1, RSRC1, SBNO1, SCAF11, SCD, SCLT1, SCUBE2, SDK1, SEC11A,
SEC16A, SEC31A, SENP6, SEPTIN9, SERINC1, SERINC3, SERPINA2, SERPINA3, SET, SETX, SF3B2, SF3B3, SFXN2, SGCG, SH3BP5, SHANK2, SIDT1, SIL1, SIPA1L1, SIPA1L3, SKA2, SLC24A3, SLC39A6, SLC7A2, SMARCC2,
SMC4, SMCHD1, SMG6, SMIM44, SNRPB, SPIDR, SPTAN1, SQLE, SRP72, SRRM2, SRSF4, STARD13, STAU1, STC2, STRBP, SUGP2, SULF2, SVIL, SYNE2, TAF15, TAPBP, TASOR2, TBC1D5, TBL1X, TCF12,
TCF25, TENT2, TET2, TFF1, THSD4, TMEM120B, TMEM164, TMEM64, TMOD3, TNPO2, TNPO3, TNRC18, TOB1, TOP1, TOP2A, TP53, TPD52L1, TPI1, TRA2A, TRAPPC9, TRIM24, TRIM28, TRIM33, TRIO, TRPM7,
TUBA1B, UBA2, UBE2D2, UBE2K, UBE3C, UBE4B, USP34, USP37, VAV2, VPS13B, VPS53, VPS72, VTI1A, WDR73, WWOX, XBP1, XPO1, XRCC5, YY1, ZCCHC7, ZDHHC20, ZMYM2, ZNF718, ZRANB3, ZZZ3
